# Indicates Prognosis Critically Ill GSE139913 1

Organism: Homo sapiens
Source: Enrichr library RNAseq Automatic GEO Signatures Human
Set type: genes differentially expressed between conditions of a GEO RNA-seq study

Up-regulated or higher (250):
ABLIM3, ACAP1, ACP2, ACSL1, ACTB, ADAMTS2, ADAP2, ADCY3, ADD3, ADM, AGFG1, ALOX5AP, ANKS1A, ANXA3, APBB1IP, APMAP, ARHGAP29, ARHGDIB, ARL4A, ARPC1A, ASB1, ASPH, ATP6V0E1, B4GALT4, B4GALT5,
BAZ1A, BCAT1, BCL6, BLOC1S1, C1GALT1C1, C1orf162, C1QA, C1QB, C1QC, C1RL, CAPZA1, CCND3, CD163, CD163L1, CD164, CD38, CD53, CD63, CDK5, CDKN2C, CDYL2, CEACAM3, CFL1, CHMP5, CLU,
CNIH4, CRYBG1, CSGALNACT2, CST7, CTSB, CTSD, CYP19A1, DBI, DHFR, DLD, DPY19L3, DYNC1I2, DYNLRB1, DYSF, EDNRB, ELMO2, EPDR1, ERGIC1, ERLIN1, ETS2, EXOC6, FAM107B, FAM53C, FAR2, FBXO38,
FBXW2, FCGR1A, FCGR1BP, FCGR3B, FDFT1, FFAR2, FKBP5, FLT3, FLVCR2, FMN1, FMNL2, FN1, FPR1, FPR2, GAS6, GASK1B, GBA1, GCNT1, GLTP, GLUL, GNG10, GNS, GPER1, GPR65, GRB10,
GSR, GUCY2C, GYG1, GYPC, HMGB2, HOXA9, HYAL2, IDH1, IDI1, IFITM2, IFNAR2, IFNGR1, IFNGR2, IGFBP7, IL18R1, IL1R2, IRAG1, IRAK3, ITPKC, JDP2, KCNE1, KLF7, KLF9, KLHL2, LAIR1,
LDHA, LHFPL2, LILRA1, LILRB4, LONRF1, MACIR, MAFB, MAP2K1, MAP3K8, MAPK14, MCEMP1, MFGE8, MGAM, MGAM2, MMP14, MMP19, MRC1, MS4A4A, MSR1, MT1X, MTARC1, MYL12A, MYL12B, MYL6, NDUFB3,
NDUFB9, NKG7, NMI, NRIP1, OLFML2B, ORMDL2, P2RX4, P2RY1, PAG1, PCSK9, PDE1B, PEX19, PFKFB3, PGAM1, PGD, PGK1, PHC2, PLAC8, PLBD1, PLIN2, PNPLA1, POC1B-GALNT4, PPARG, PPP1R11, PPP1R3B,
PRORP, PSMB5, PTBP2, PTPA, PTPN1, PTPN2, RAB1A, RAB5IF, RAB7A, RBMS1P1, RETN, RHOT1, RHOU, RIPOR2, RNASE2, RNASE3, RSU1, RUNX1, S100A11, S100A12, S100A8, S100A9, SAMSN1, SEC23B, SEL1L3,
SERPINB1, SH3PXD2B, SIGLEC16, SKAP2, SLC1A3, SLC25A37, SLC26A8, SLC39A11, SLC68A1, SLC7A8, SLC9A8, SMAD1, SMIM3, SNTB2, SNX3, SP100, SPTBN1, SPTLC1, SPTLC2, SQOR, SRGN, SRP54, STOM, SULT1B1, TASOR,
TATDN3, TCAF2, TCN2, TEX2, THBS1, TIMP4, TMED8, TMEM106A, TMEM39A, TMT1A, TPM4, TRAF1, TRAF3IP2, TRIP12, TRPV4, TSPAN14, UBE2J1, UPP1, VAT1, VIPAS39, VSIG4, VWA5A, WDR26, ZDHHC9, ZNF429

Down-regulated or lower (249):
ZNF316, PHLPP2, IPO4, BRICD5, RP11-1023L17.1, INF2, MRPL57, CDK10, TNFSF8, CD1C, PID1, TIFAB, MIB1, P4HTM, WLS, LZTFL1, NBPF9, DST, SLC18B1, F13A1, OGFRL1, ZNF664, MAZ, GNLY, COQ8A,
SSBP2, ACVR2A, PRDM11, FAM135A, GOLM1, ALDH1A1, MLLT6, KLF12, STON2, BCL11A, ECI2, CROCC, SCARB1, TARBP1, ZFTRAF1, INPP5E, FAM110A, SNX29, MXD4, TTC21A, MPRIP, PPTC7, AC138969.4, MYCL, SNAPC4,
FAAH, ADGRL1, SRC, TMC6, JADE1, LDLRAD4, ZNF48, NFIX, ZZZ3, POLR3H, PLD4, SLC26A11, AFF3, RPLP1, SLC12A4, ZDHHC8, SEZ6L, FBRSL1, HERC2P9, CLIP2, REPIN1, RPS6KA5, OSBPL7, RABGAP1L, ARL5A,
DYRK1B, NAT9, RPLP2, RP11-1212A22.1, COQ4, RABEP2, LSP1, MAP4K1, TFAP4, TMEM18, HERC2P2, ATG4B, SIVA1, RNF125, ZNF532, NPIPA1, NUDT14, TRIB2, BRD1, RTN1, COL9A2, CCDC92, MRPS25, TCEAL4, SPOUT1,
TNFAIP2, MRNIP, CLMB, CDIP1, PSTK, MICAL2, TEDC1, EEIG1, BAIAP2, MIB2, NBPF15, GSE1, SEPTIN9, AKAP17A, MEF2C, ICOSLG, PRLR, GARRE1, ZNF589, ARHGEF10L, DCUN1D4, TBC1D4, EPHX1, DAGLA, KDM2B,
CH507-9B2.1, MALT1, JMJD8, KAT2A, MXD3, ACSS1, OSBPL1A, CYP2D7, RASSF1, RSAD1, ADGRD1, DES, SMPD3, TMEM150A, PEBP1, XRCC3, STAG3L4, TMTC2, CBFA2T3, WDR91, TBC1D9, MMP17, TST, SLC17A9, USP36,
DNAAF5, PDLIM1P4, FCHO1, SNED1, RGS14, METTL26, TPCN1, CARD11, SRSF8, ARL4C, ARHGAP32, ARHGAP22, SLC2A8, BMF, NCAPH2, UBALD1, ZNF74, MCM7, SETD6, RP11-219A15.1, TSPAN32, ABI2, NR1D2, ZNF33B, VEGFA,
LUC7L, TMEM14C, CIROZ, SYTL3, GFOD3P, SLC37A2, KANSL3, TRERF1, WDR17, BLCAP, ADCY9, IRF4, SCLT1, TRIM3, DGCR8, DENND11, CD4, RAI1, WDR90, GATD1, ADAM8, PIEZO1, FN3KRP, KLHDC8B, POP5,
RP11-240E2.2, POLD2, TRIM28, MAP3K14, RXRA, AP1S2, TSPAN4, CD86, ACAP3, COPRS, FNBP4, TCF3, CPAMD8, PCNX2, SIN3B, STK11, RUNX2, ENGASE, PMAIP1, PKD1, TTYH2, PKD1P6, OAF, TEF, SKI,
HGSNAT, SPOCK2, SPPL2B, CAMK1D, TNFRSF10B, TXNDC16, TMEM86A, RASAL3, ABCC6, ZNF467, MTCL2, MFSD2A, IPO5, KCNH3, E4F1, ZNF276, ARRDC2, TMEM8B, RP11-458D21.5, MZF1, FAM161B, ATP8A1, LIMD2, OLIG1

Study: GSE139913
